# CPC009 HEPG2 6H-mls-0390945.0001-10.0

Organism: Homo sapiens
Source: Enrichr library LINCS L1000 Chem Pert
Set type: genes differentially expressed after treatment with a drug or compound
Resource: https://clue.io/

Up-regulated or higher (52):
ACAA2, ADCY2, AFF1, ALDOB, ANKRD12, ARHGAP22, ARID4B, ASRGL1, BCR, BNC2, CACNB2, CAT, CD40, CD81, CDC45, CDHR1, CENPM, CLDN7, CLN3, DAP, ECD, ENDOU, EP300, ERGIC3, ERLIN1,
ESR1, FAM184A, FN1, GFI1, HDC, HEBP1, HLF, HLTF, IGLV6-57, KIF18B, LOXL1, MAGOHB, MARS1, MBNL2, MTF2, NPC1, NR0B1, NR0B2, PATJ, PDLIM4, POU3F2, PTK2B, RRAGA, SLC5A6, SMC1A,
SYNGR3, TMEM258

Down-regulated or lower (34):
AAK1, ADAMTS8, ADGRB1, AMPD1, AMPD2, ARHGAP26, ARID1A, ATP6V0C, BAHD1, BIRC3, CANX, CCL18, CD163, CD164, CDC14B, CHRNG, DDR2, DNTTIP2, DPYSL4, EIF4B, ERLIN1, FCGR2C, FERMT2, IRF5, L1CAM,
LARP1, LHFPL6, RAB27A, RARB, STAMBP, TGFBR2, YRDC, ZNF821, ZNF862
